Organism: Homo sapiens
Source: Harmonizome dataset LINCS L1000 CMAP Chemical Perturbation Consensus Signatures
Set type: small molecule perturbation
Association: gene-small molecule associations by differential expression of gene following small molecule perturbation
Measurement: gene expression by L1000 assay

Increased expression (177):
FOXN2, SP100, MYB, PRRC1, DDIT3, EAF2, NTSR2, MS4A6A, UGT2B15, RNF115, CEP350, GPBP1L1, EDEM3, CSNK1A1, SYPL1, GOLGA8H, ARL6IP5, RIGI, HERC5, SLC27A6, IFIH1, TEX2, CSF1R, SUMO1, LRRC37A3,
PHF21A, DNAH6, SIKE1, RNF139, PRG3, OXTR, TNRC6B, CHST5, SCPEP1, TDRD7, PIK3C2G, DIAPH2, TNFRSF11A, KCNJ14, CEP15, ASF1A, BBX, VEZT, AADAC, H2BC3, SUPT5H, MTF2, LRRC8D, MC4R, BMX,
ZCCHC2, TPP1, API5, CLEC2B, TRAF6, LAMTOR2, ALDH3B2, CCDC28A, ANXA13, ATP8B4, SYF2, RC3H2, SCAMP1, MOGAT2, SMAD5, ARHGEF6, SLC38A1, PGAP4, NECAP2, SLC45A2, SETX, SEC62, HEXA, ABCD4, PLSCR1,
FAM163A, RNPS1, RAF1, ISOC1, GPNMB, AHSA1, SMARCD2, PEX2, CLDN8, DR1, LUZP4, SH3BGRL, ZDHHC11, CCR2, BLCAP, MACROH2A1, ZNF224, IL17RA, ATP6V1B2, SCUBE3, ZNF394, CHST4, RASA4, PARP2, TSPAN5,
SIGLEC1, ZNF75D, LYVE1, BNIP2, MAX, ITGB5, TFAM, SYK, NKRF, SMG8, IFNGR1, HSP90B2P, ADAMDEC1, DHX40, LINC00623, RPS6KA6, EFCAB14, HSD17B2, WDR26, TAF1, CLEC4M, C3AR1, APOBEC1, IFIT1, OR1F1,
USP18, RIMBP2, ERCC4, PTK2B, GNA13, NIPAL2, ATF7IP, RNASE2, TNFAIP8, PDIA3, BDH1, UBE2A, WIPF2, FAM117A, DOK2, HRK, ANKHD1, NUCB2, ELF1, XAF1, MED1, USH1C, PRCC, PLCH1, MINPP1,
VIP, LRP2BP, KCNJ5, PPARA, ENTREP1, TTYH1, CD4, CORO7, ATP6AP2, WRN, GABRB1, SMG1, ATF6, PUM1, CTSG, KLHL24, CYB5R4, GCC1, ENY2, PPP4R3A, MEF2C, ABCA12, TAF12, PNMA8A, DNAJC3,
NUP133, C1orf115

Decreased expression (230):
NKX3-1, MFAP2, KAZALD1, ADAMTS2, MUC1, ELN, MATN3, CRISPLD2, MAL, TRH, BYSL, PXDC1, CLIC3, ALDH1A3, PBX2P1, GZMH, CRIP1, DDX52, CD244, CTPS1, NOTCH3, TACSTD2, GPX7, PRRX2, URB1,
PJA1, CLIC1, RASAL2, COL5A1, PTPRU, TMC7, MXRA8, CCDC92, TGFB1I1, CYP26B1, FZD1, CHAD, KLF12, PARN, LYPD3, PRF1, LRRC32, C3orf18, ANXA11, NEFH, SNRPB, OTOF, TGFBI, KLK2, EVA1B,
TRIP10, WNT11, LRP1, VWA1, FBLN1, SKI, PSEN2, UBL4A, TLE2, WFDC1, COL4A1, OLFML3, PI3, CD248, OLFML2B, PYGO1, CD7, NUDT4, ADAMTSL2, DDX21, KRT37, EPCAM, OSBPL10, NCBP3, TASP1,
NECAB3, PRKD1, KLRF1, GREM2, PGGHG, GOT2, SLPI, AQP5, ADCY3, SMYD2, KRT16, SMAD6, ENTPD3, CHST2, KL, SPOCK3, CUL7, MSMB, SMAD7, STOML1, GALNT2, ADRA2C, FRAS1, PCOLCE, TGM1,
COL4A2, STK32B, EHBP1, POLR3D, HTR5A, BACE2, KLK13, CCNE1, SRCAP, DLX5, GAS2, RHOD, HCN2, PACSIN3, MPRIP, ST3GAL1, FBLN2, ABHD14A, TNFAIP2, UPK1B, AKAP12, SLC35F2, KRT17, PTP4A3, PTGES,
TAX1BP3, ID1, CHRD, TNFRSF12A, GRSF1, MAPK13, PTPRCAP, KLK14, TGFB3, NCR1, PFAS, KCTD15, OLFML1, SLC49A3, GRM8, RAMP3, G6PC3, HEG1, MAGEA3, CLCF1, UPK2, IGF1R, SCN1A, RAB25, SCRN1,
YWHAZ, THNSL1, IBSP, ZNF423, KRT6A, ABCA11P, KRTAP1-1, ALPL, SYDE1, LOXL2, STK39, SV2C, TEAD3, LAMB2, MCF2, SNCAIP, FNDC8, GPC3, LAMB1, GPN2, RING1, PPRC1, NR2F6, TRO, VGLL1,
KLK3, SLC16A5, MAP4K5, ATP9B, SFN, SLC2A6, FHL3, DKK1, BIN1, SPRR2B, FXYD7, KCNQ4, TGFBR3, LEF1, NYNRIN, SLC44A4, CALCA, ROCK2, LBR, EDNRA, OR7E14P, IVL, TEX28, SIX2, SULT2B1,
TRAM2, HK1, DYNC1I1, ZNF239, SMTN, TYRO3, PITX1, TRMT61A, VEGFA, SCN5A, CACNA1G, JMJD7, CLDN4, TLCD3A, CPLANE1, TMEM184B, BARX1, COL18A1, TBL2, GP5, LDHA, CD160, ADGRE5, TBKBP1, RARG,
SETBP1, EIF4E, CYREN, MAGEC2, SLC22A4

Set: BRD-K07486034
